Organism: Homo sapiens
Source: Enrichr library RNAseq Automatic GEO Signatures Human
Set type: genes differentially expressed between conditions of a GEO RNA-seq study

Up-regulated or higher (250):
ABAT, ABCC11, AC006028.11, AC006445.6, AC008072.1, AC009413.2, AC009506.2, AC013264.1, AC016712.2, AC016739.2, AC068137.13, AC092573.2, AC099535.4, AC114755.4, ACADL, ACP3, ACSS2, ACSS3, ADAMTS8, ADD3, AF131215.1, AIF1, ANGPTL2, ANK2, ANKRD36C,
ANO7, ANTXR2, ARHGDIB, ARHGEF37, ARL15, ATOSA, ATP5MC2P1, AZGP1, BAK1P2, BCAN, BMS1P16, BTG2, BTK, C1DP2, C1QTNF1, C3AR1, CBR3, CCT4P1, CD37, CDC50A, CEP55, CHD9, CHPT1, CMYA5, COX20P2,
COX5BP1, CTB-85P21.1, CTD-2102P23.1, CTD-2501O3.2, CTD-2545G14.7, CXCL13, CXCL14, CYP27A1, CYP4F23P, DIXDC1, EEF1A1P16, EEF1A1P7, EEF1B2P2, EGF, EIF1AY, EIF2S2P3, EIF2S2P4, EIF3EP1, EIF4A1P6, EIF4BP7, EIF5P1, ELOVL5, FABP6, FBXL7, FERMT3,
FIGN, FKBP5, FNDC3B, FOXD4L4, FRK, FRMD6, FRS2, FTH1P2, FXYD6P1, FZD3, GDA, GLTP, GMPR, GNG2, GPC3, GPM6B, GPRC5A, GSTM3, HPRT1P2, HSP90AA6P, HSPA8P14, HSPA9P1, IDS, IL17RB, ITGA2,
KIF5C, LMO2, LSAMP, LYST, MAF, MAOA, MAP2, MCCC2, MED28P3, MFAP5, MGP, MICE, MPP1, MSMB, MT1G, MT1X, MTND5P10, MYBPC1, NACA3P, NACA4P, NBPF26, NCF4, NCKAP1L, NDUFB9P2, NHSL2,
NICOL1, NOCT, NOSTRIN, NOTCH2NLA, NPM1P37, OGFRL1, OSBPL3, OSR1, OSTM1, PATJ, PAX1, PAX9, PDLIM1, PES1P2, PGM3, PMP22, POSTN, PPIAP22, PRR34, PRRG4, PSMD8P1, PTCH1, PTCHD4, PTPN3, RALB,
RBMXP1, REEP5, RGPD5, RNF183, RNF213, RP1-319M7.2, RP1-34L19.1, RP11-12J10.3, RP11-147K6.2, RP11-154D3.1, RP11-215P8.1, RP11-249C24.12, RP11-28P17.3, RP11-305L7.5, RP11-307I14.2, RP11-313E4.1, RP11-369G6.2, RP11-389O22.4, RP11-420L9.2, RP11-438L7.3, RP11-440K22.1, RP11-458D21.5, RP11-49K24.6, RP11-51O6.1, RP11-538P18.1,
RP11-543E8.2, RP11-577H5.5, RP11-697N18.1, RP11-77P16.1, RP11-85G20.2, RP3-476K8.4, RP3-486I3.4, RP4-580O19.2, RP4-775C13.1, RP4-803A2.1, RP6-218J18.2, RPH3AL, RPL17P20, RPL24P4, RPL30P14, RPL34P33, RPL36AP6, RPL5P29, RPL7AP66, RPL7P11, RPL7P5, RPLP0P6, RPS15AP25, RPS15AP9, RPS17P2,
RPS19P1, RPS23P7, RPS3AP22, RPS4XP17, RPS4XP19, RPS4XP21, RPS4XP6, RPS7P6, RPSAP28, RPSAP31, RPSAP53, SAMD8, SEMA3B, SEPTIN7P7, SESN3, SFRP1, SGK3, SH3BGRL2, SLC17A5, SLC25A5P5, SLC25A5P8, SLC44A4, SMG1P1, SMG1P4, SNAP23P1,
SPATA6, STAT5A, SYCP3, TAT, TBC1D16, TCF4, THBD, TM4SF18, TP53INP1, TREML2, TRIM2, TSPAN1, TTC39B, TUBA3D, UAP1, UGT2B15, USF3, VDAC1P11, VDAC1P2, VTCN1, VTI1BP1, ZBTB16, ZFP42, ZMYND8, ZRANB1

Down-regulated or lower (250):
ABCC2, ABCC6, ABCG5, AC008810.1, ACAN, ACTR3B, ADAMTSL2, ADCY1, ADCY10, AFF2, AL135745.1, AL513523.1, AL513523.2, ANXA2R, ATG9B, ATP1B4, ATP6V0A4, ATP6V1G2-DDX39B, ATRIP, AZU1, BANK1, BEST2, BIN2, BMP5, BTNL9,
C11orf16, C14orf93, C17orf58, C19orf48P, C1orf162, C8G, CADM2, CADPS, CATSPERT, CCER2, CD209, CDRT15P14, CELF6, CERS3, CFAP263, CFAP47, CFTR, CHGB, CHST10, CIMIP2C, CLEC4F, COL20A1, COL2A1, COL6A6, CPA4,
CPO, CR1, CRAT, CRIP3, CROCC2, CRY2, CSMD2, CTB-167G5.6, CTC-360J11.4, CTC-451P13.1, CTD-3074O7.11, CUBN, DBH, DBIL5P, DBN1, DCAF16, DENND3, DHODH, DNAH9, DNASE1L3, DOK3, DPY19L2, DRG2, DYRK4, EDC3,
EEF1A2, EEF1G, EMID1, ENOX1, EPHA10, EPHB1, ERBB4, EVL, FABP5, FABP5P7, FAM117B, FAM218A, FAM81B, FAM86FP, FBXW10, FECH, FMN2, FN3K, FOXS1, GAD2, GALNT12, GBE1, GLOD5, GRM1, GTF2IRD2P1,
H2AC11, H2AC18, H2AC8, H2BC12, H2BC12L, H3C12, H3C6, H4C15, HAS3, HHLA2, HMCN2, HOXC5, HSF1, HTR3B, INO80B-WBP1, IPO5P1, ITPK1, IVD, KAT14, KBTBD6, KCNE1, KCNH1, KCNK6, KIFC2, KLHL23,
KPTN, KREMEN2, LCMT2, LFNG, LGR6, LILRA6, LRRC63, LRRC66, LRTM3, LTBP1, LYPD1, MAMLD1, MAPK15, MDGA1, MEP1B, MGAT4EP, MIPEP, MKKS, MOAP1, MRPS31, MTARC1, MTARC2, MTSS2, MYO3A, MYOZ3,
NALCN, NDUFAF1, NELL2, NFIL3, NIPSNAP3B, NOL3, NPIPA3, NPR3, NRK, NUDT15, NUP210L, ODAD2, OLA1, OR2B2, OR2B6, PAK6, PAMR1, PAPPA2, PCDH19, PCDH7, PGR, PGRMC2, PHETA2, PIPSL, PKDCC,
POU6F1, PPA2, PPP3CA, PRPSAP2, PRR29, PTHLH, PTK2, PTPRG, PTPRZ1, RAB30, RALGAPA1P1, RAMP3, RASGEF1A, RBM4B, RCN3, RHPN1, RIMS2, RIPOR1, RNASE10, ROBO2, ROPN1L, RP11-45M22.4, RP11-466H18.1, RP11-468E2.1, RP11-49C9.2,
RP11-521C10.1, RP11-694I15.7, RPL3, RPL3P4, SAMD3, SARS2, SCAMP5, SDK2, SETD6, SLC12A1, SLC30A4, SLC4A10, SLC5A11, SLC9A3, SNHG28, SPTA1, SPTBN2, SPTBN4, STPG3, SULT1C4, SYNGR4, TBC1D26, TBC1D4, TDH, TEKT2,
THNSL1, TMEM70, TMEM91, TMPRSS5, TMTC2, TMTC4, TNFRSF19, TOP1MT, TRERF1, TRO, TSLIG3B, TSNARE1, TSPEAR, UAP1L1, VANGL2, VPS28, WFIKKN2, ZACN, ZFTRAF1, ZNF16, ZNF251, ZNF324, ZNF34, ZNF385C, ZNF512

Gene set: Patient-Derived Luminal Xenografts Progestins GSE93057 1
Study: GSE93057
